# CPC013 PC3 6H-BRD-U37049823-10.0

Organism: Homo sapiens
Source: Enrichr library LINCS L1000 Chem Pert
Set type: genes differentially expressed after treatment with a drug or compound
Resource: https://clue.io/

Up-regulated or higher (77):
UBE2C S100A13 ZXDB NR0B2 C2CD5 EIF3G TANC2 MAPRE3 CCND2 HLA-DRA ING1 DCAF11 ELK1 TG TMEM230 INF2 IL17RC ENPP1 CYP3A43 ANP32A TALDO1 NPEPL1 SNCA PLCE1 EDA
DYNC2LI1 ABCD3 ATP1A1 DRD2 CALY HSD17B11 CPD RPA1 DPT CDC14B ACOX1 NFATC3 CCL18 ASRGL1 GUF1 NOTCH1 SMYD3 CEP76 ASS1 CCNC CBLL1 CDH3 GABRB3 CA14 ITGA4
PHKB RREB1 BAZ2A GYS1 REEP4 CD164 ERLIN1 APMAP NR0B1 LOC100508797 FOXI1 NR3C1 KIAA0753 DHRS12 ATXN2L ZWINT ADH5 INTS3 COL1A1 APOE CCL25 ATP2C1 PTK2B CHML AURKA
CRBN CERS4

Down-regulated or lower (30):
OXCT1, ANXA10, PSMC6, CYP4A22, ZNF586, DNAJC4, BTBD7, API5, EIF5A, EPB41L1, BBS4, PTPRK, ERC1, DDA1, RNF128, DHRS2, CLEC7A, PPIL2, COPZ2, ATP6V0E2, BMP15, DOCK6, PRKAR1B, EIF4E2, DRAM1,
EML3, GNRHR, COL8A1, CDC16, ANXA11
